Organism: Homo sapiens
Source: Enrichr library LINCS L1000 Chem Pert Consensus Sigs
Set type: genes differentially expressed after treatment with a drug or compound
Resource: https://maayanlab.cloud/sigcom-lincs/#/Download

Up-regulated or higher (248):
ABHD5, ACSL5, ACTN1, ACVR1, ADD3, ADGRE1, ADRB2, AFF1, AGO1, AGPS, AIM2, AK4, AKR1B10, AKR1C1, AKR1C3, ALCAM, ALDH1A1, ANP32E, ANXA1, AP1S1, AP2B1, APLP2, APOH, ARHGDIB, ARMCX2,
ARPP19, ATP1A1, ATP6V1C1, ATP8B1, BCL2A1, BEX4, BGN, BMP4, BMX, BTG3, CA2, CASP2, CD163, CD36, CD40, CD59, CD74, CD93, CDK14, CEACAM6, CHMP4A, CHST15, CKS1B, CLU, COL15A1,
COL4A5, CPA3, CPD, CPE, CRABP1, CRABP2, CREB1, CSGALNACT1, CSTA, CTSC, CXADR, CXCL5, CXCL8, DACT1, DEFB1, DHRS2, DIAPH2, DNMBP, DRC9, DUT, E2F2, ECHDC1, EDNRA, EFNB2, EGR2,
EHD4, EHF, EIF1AX, EPCAM, EPHX1, EREG, ERG, ESRP1, F13A1, FABP4, FABP5, FAM174B, FCGBP, FGF13, FKBP1B, FLNA, FMO5, FNDC3B, FOSB, FOXC1, FRY, FTO, GALNT14, GCA, GLA,
GLUL, GNA15, GOLGA8A, GPC4, GPNMB, GPX2, HHEX, HLA-DRA, HLA-DRB1, HMGCS2, HNMT, HOXA1, HS3ST1, HTATIP2, ID1, ID3, IDE, IGFBP2, IL13RA2, IL1B, IL1R1, IL24, IMPA1, IQGAP2, IRAK3,
IRX5, ISL1, JAG1, KCNJ15, KCNJ2, KCTD14, KHDRBS3, KIF1B, KLF10, KLF6, KRAS, KRT15, KRT5, KRT7, KYNU, LAMP2, LASP1, LMO4, LRBA, LXN, LY75, LY96, LYZ, MAD2L1, MAFB,
MAP7, MLLT10, MMP3, MPZL2, MRPS30, MRTFB, MS4A4A, MSH2, MSN, MT1E, MT1X, MTREX, MXRA5, MYB, MYH11, MYO1B, NCOA1, NDC1, NDN, NFATC4, NLRP2, NQO1, NTRK2, NXT2, ORC6,
PAK1, PAPSS1, PARP2, PDE4B, PDGFC, PDP1, PFN2, PIP, PIR, PLAU, PLTP, PROM1, PTPRD, QDPR, RAB38, RAB5C, RAD23B, RBBP4, RFC5, RGCC, RNASE1, RPL10, SELENOP, SERPINA1, SFPQ,
SFRP1, SHC1, SIRT3, SLC25A14, SLC43A3, SMAD1, SMC1A, SON, SPATS2L, SPINT2, SPP1, SPRR1B, SPRR3, SRSF1, STAG2, STEAP1, SVIL, SYNCRIP, TACSTD2, TAF9B, TCF4, TCN1, TCTN1, TF, TGFA,
THBD, TLR2, TM4SF1, TNC, TNFAIP6, TP63, TPD52, TREM1, TRIM24, TSC22D1, TXNDC9, UBE2E1, UBE2G2, UBR5, UCHL1, VAMP8, VBP1, VRK1, VWF, YME1L1, YWHAH, YWHAZ, ZC3H13

Down-regulated or lower (246):
ABCA3, ABCA8, ABHD17A, ACOT13, ACSF2, ACTA1, ACTC1, ADGRG2, AGTR1, AHNAK2, AKR7A3, ALDH4A1, ALDOB, AMIGO2, ANK2, AOC1, AOX1, AQP3, ARHGEF12, ASS1, ATP5F1D, AVPI1, BANK1, BCHE, BIN1,
BPHL, C1S, CANT1, CARMIL1, CBS, CCL20, CCL5, CCR2, CD2, CD55, CD8A, CDR2L, CES2, CGA, CHAC1, CHGB, CIAO3, CKB, CKM, CLIC3, CLIC5, CNPY3, COL6A1, COL6A3, COTL1,
CSNK2B, CTH, CTSW, CUTA, CXCL13, CYFIP2, DAXX, DCLK1, DCUN1D4, DDAH2, DEGS1, DES, DIPK1A, DMD, DNAJA3, DNPH1, DPP4, EEF1A2, EIF1AY, EMX2, EZR, F12, FBLN1, FBLN5, FBN2,
FGL2, FIS1, FKBP9, FLNC, FLOT1, FOXD1, FSTL1, FUT1, FXYD6, GATA6, GLO1, GMPR, GNAS, GNLY, GNMT, GPR161, GPRC5A, GRB14, GRK5, GSTM3, GTPBP2, GUSB, GZMA, GZMK, HACD1,
HBD, HIGD2A, HOPX, HSPA8, HSPB8, IKZF1, IL32, INHBE, INSM1, IPO13, IRF1, IRF8, ITM2C, ITPR3, KCNK3, KCNN2, KDM5D, KLHL41, KLRB1, KLRK1, L1CAM, LAMA5, LGALS3BP, LONP1, LPAR2,
LRRN3, LTB, MEA1, MFAP5, MGLL, MICAL1, MICAL3, MME, MMUT, MOXD1, MPPED2, MPST, MSLN, MTCH1, MTCL1, MYBL1, MYBPC1, MYH3, MYL1, MYL6B, MYRF, NDRG1, NDUFA3, NDUFS8, NEDD9,
NEFM, NFATC3, NNMT, NOP53, NPTX2, NQO2, NRCAM, NRIP3, NRN1, NUSAP1, NVL, OPTN, OTULINL, P2RX5, P3H2, PAM, PAN2, PAPSS2, PBLD, PDLIM3, PDLIM5, PEPD, PIM1, PITX2, PLAAT3,
PLAAT4, PLCB3, PLEKHO1, PMM2, POLR2I, PPBP, PRF1, PRKCA, PRSS8, PRUNE2, PSG5, PSMB9, PTGDS, PTGER3, PXN, QSOX1, RAB29, RAB31, RALYL, RBM34, REEP1, RFXANK, RGL2, RGS10, RGS2,
RHOF, RND3, RNH1, RPS4Y1, RTN1, RTN2, S100A10, S100A4, SCD5, SDHA, SEMA3B, SERPINB6, SLC17A6, SNAP25, SPOCK2, SPON2, STAP1, STK38, STON1, STUB1, SUPV3L1, TAP1, TAPBP, TEK, TENM3,
TGM2, TIMM9, TMEM158, TMEM176B, TNIP1, TNNC1, TNNC2, TNNI1, TNNT1, TRIP6, TSPAN12, TTN, TUBB2B, VEGFA, VNN1, WT1, YIPF3, ZDHHC11, ZFPM2, ZIC1, ZNF83

Gene list: Pidotimod
